BRD-K28006645
Homo sapiens, Harmonizome dataset LINCS L1000 CMAP Chemical Perturbation Consensus Signatures

Set type: small molecule perturbation
Association: gene-small molecule associations by differential expression of gene following small molecule perturbation
Measurement: gene expression by L1000 assay

Increased expression (240):
LIMK2, FFAR2, LILRA1, PPCDC, ATRNL1, MTAP, ACOXL, PHF24, THOP1, CDH8, OR7A10, PEX5L, KCNV1, AP3D1, TMEM53, PRMT2IP, ERBB4, CCR3, PRND, RPP38, UNC93A, IMPG1, PRKCE, HOOK1, NECTIN1,
HEATR1, SLC24A2, THSD4, CSF3R, STK4, ZNF81, CNOT3, APOBR, TEAD4, AVEN, VAV3, NOP56, GLRA3, POLRMT, MYO3A, GPLD1, UBTF, KNL1, FAM174C, FRY, UBE2J1, MYO7B, IFNA8, PLXNB3, CALCR,
PTGER2, KLK8, FDXR, TLE5, PIK3R5, TBC1D9B, PTH, SMR3A, GRID2, PSG6, KCNA1, ADGRE3, CYSLTR1, PGAP4, INPP5D, IFNA1, GFM1, TMEM177, CASS4, PLA2G2F, CDH4, TCHH, LILRB2, TEX12, CTBP2,
CASP5, WNT3, YJU2, CCDC198, OR6A2, PITPNM3, ATP8A2, MRM1, ADISSP, ZNF682, FAT2, STK10, SPATA31F2P, TMOD2, HSD17B1, CCKBR, FHOD3, NCLN, FPR2, CNOT6, LNPEP, FRMPD4, GLS2, LAS1L, BRCA2,
RAB3B, NR5A1, E2F4, RFX1, SBSPON, ANXA9, KRI1, BTBD2, APOBEC3A, AEN, SH2D3A, FUT8, SRM, ENTREP2, DPPA4, PSORS1C1, SCN11A, MAML3, NOX3, DYSF, MS4A2, SLC15A3, NAA80, GCNT4, MPIG6B,
SLC38A1, THEM6, MMP24, CLCA3P, SLC6A12, PMAIP1, RUFY1, IREB2, MC4R, DDRGK1, DSC1, SLC6A20, P2RY2, IFNW1, KLK7, PNOC, FRMPD1, LOXL1, RBM8A, TRMT61A, CBX2, AGBL3, PPBPP2, ZNF146, SCAI,
ECPAS, CDC42EP1, REXO4, RGS12, BPESC1, ANKRD34C, IL5, TRIM5, CXCR1, TIMM13, GDF10, JPH3, TACR3, FCGR3B, HSF1, CXCR2, CHD2, KCNK5, OR2J3, TESPA1, GJA3, OR1A2, KANK1, CYP4F3, PPDPF,
SIL1, LARP1, GUCY2F, LRTM1, CLDN11, ALLC, EXOSC1, RUNX1T1, CNKSR2, IL12A, CYP11A1, SLC38A10, SAP18, OR1E1, SLAMF7, KLK6, GNLY, HSD3B1, STX11, GJA5, CLC, LRRC8D, SLC27A2, FXN, LENEP,
IVD, XRCC3, PRDM14, DIRAS2, ZYX, FCN1, GPR157, PILRA, SLC34A2, ZNF549, AGRN, GP6, LARP4B, CENPB, MTMR7, POLR3B, SLCO1A2, DDX41, FETUB, CD93, RBMY2FP, ZMYND8, RS1, CARD10, PTGER1,
CALB1, VARS1, TRPV6, ATP11B, MYBBP1A, DEPDC5, SIRPA, FBXL6, ATXN3L, TTLL12, CLN6, QTRT1, VENTXP1, HOXD1, GTPBP3

Decreased expression (200):
FYN, UAP1, HIF1A, ZFHX2, POLB, BRAF, EXOC7, PPP2R5A, TGDS, DCTN3, SAP30, TPST1, UBE2L6, STXBP1, EFEMP1, ECI2, RIT1, MGST3, APOE, PEX19, GEM, CRTAP, PRPSAP2, DIABLO, SNX6,
LGALS8, SLC35A1, IL6ST, SPA17, STX12, IFT52, CD52, TIMP4, MSX1, PPIH, ATP6V1F, ARMCX6, BDH2, KAZALD1, VSIG4, KANSL2, CYBRD1, RCAN1, IFT20, MGP, UBL3, SLC25A36, TMEM50B, MDK, PIK3C3,
TBC1D15, CRY1, SSX3, SS18L2, MAGEH1, SDHC, HOXA5, SNX2, BAG4, MAOA, MRPL49, TMSB15A, PRCP, F13A1, MOSPD2, BBOF1, TIPARP, SH2D1A, PRKAG1, GALNT12, PLTP, MEAF6, PPP1R2, SLC26A10P, DDR2,
CPED1, IGFBP7, COPZ2, CPE, MYCBP, FOLR2, GOLGA7, DIP2C, NXF2, SSX1, EPS8, CHIC2, CRYAB, CRYL1, HLA-DMA, MLX, CLEC3B, RAP1GAP, E2F6, CPD, NPC2, PRAF2, CMC2, CXCL13, GMCL1,
CDKAL1, SCRG1, RPP30, MKLN1, GIMAP5, TMT1A, HLA-DMB, SOD2, SLIT2, GRHPR, GABARAPL2, CGGBP1, PDE6D, PRPS1, BEX1, KLF9, PIK3IP1, SDF2, SLC25A40, NSG2, NDUFB11, CHUK, C1orf54, MPC2, HDAC2,
EZH2, SVEP1, CSRP2, CTSK, SLC19A2, MGAT4A, CD2, TMEM231, ACKR5, MPC1, CLDN7, CREM, GSDMB, MLF1, MAP2K6, HGSNAT, SH3BGR, S100A13, PHYH, ZCCHC14, CLDN4, SNX3, HAND2-AS1, CTNS, ACP5,
POLR2C, PAQR3, HADHA, ANXA7, COQ3, IBSP, SLC17A5, MAP1LC3B, TRAPPC2L, B4GALT4, SCARB2, RAMP1, BBS10, ARL1, ICA1, METTL4, LAMA1, PDCD6, FUCA1, MREG, NDN, GTF2A2, RSPH14, SLN, C1QA,
RNFT2, RAB13, UBAP1, GFPT2, MARCHF5, SOD1, NRAS, ARL3, PSD3, SLC30A5, EGLN1, SPATS2, EMC3, GSR, BMAL1, DNALI1, MXRA7, TIMP2, RPL34, HSBP1, CRIP1, TPST2, TBP, PCYOX1, RAE1
